Organism: Homo sapiens
Source: Harmonizome dataset LINCS L1000 CMAP Chemical Perturbation Consensus Signatures
Set type: small molecule perturbation
Association: gene-small molecule associations by differential expression of gene following small molecule perturbation
Measurement: gene expression by L1000 assay

Increased expression (224):
SSPN, NLRP1, PDZRN3, SMARCC2, BMPR1A, ZNF767P, UBE2L6, RPGRIP1L, C1QTNF3, CRIP1, FMOD, DYNC2LI1, PCOLCE, GPR171, IFT140, TRPC1, ECM2, IFT70A, FBLN1, NYNRIN, METTL25B, GALT, ACVR1, GSTK1, PLA1A,
COL16A1, ABCG1, LRP1, ZNF334, HS3ST1, BBS4, KLHDC2, ZNF112, LRP4, MXRA5, EYA1, HCP5, LDLRAD4, TMEM100, ANKRA2, ROR2, PLEKHF1, VAMP4, NR1H3, BTN3A3, PSMB9, MAP3K6, LRBA, SETBP1, ZNF467,
FAM114A1, COLEC12, IRF2, FBXW4P1, SPON2, RECK, BMP1, AP1G2, SSX1, LY75, MYT1, KIN, RHOQ, IL26, OLFML1, OSR2, NBL1, ACKR4, RABEP2, GLT8D2, PIGT, ALOX5, FGFR1, GOLM1, THBS3,
NUMA1, GNAL, SUOX, SRPK2, MN1, LRCH3, ING4, FAT1, ZMYND8, SERPING1, DOCK1, FHIP2B, LDB1, LPAR1, DGLUCY, EZH2, BLVRA, MDK, DYRK2, GNPTAB, DYNC2H1, ZNF248, LRP5L, PDE10A, ZNF783,
TSC22D1, COL1A1, HPF1, UBA7, ULK2, NDUFB2, COA3, ZNF83, IL1R1, CFH, MED14, RCOR3, SLC38A6, DCN, SOX11, EFNA4, ZNF532, TCIRG1, SYT17, LAMA4, AEBP1, CEL, HGSNAT, CTSK, WDR59,
NID2, IL11RA, ERCC5, FLT3LG, NIPSNAP2, P3H4, TOM1L1, SPG11, KERA, SLC44A4, VPS35L, ARL6IP5, PHYH, TBC1D12, SGCD, OXCT1, SMARCD3, SLC12A8, ATP6V1F, ADAM12, TM9SF4, TBL1X, DYNLRB1, GLT8D1, DVL2,
GAS1, CPLANE1, C3orf18, MANSC1, DDX23, RELN, SSBP2, MRE11, FKBP9, ZNF268, IQCH, FBLN2, PLAAT4, TFCP2, OXLD1, NCOA6, CARS2, CDK5RAP1, MEAK7, SIX1, SLC2A10, TOP2B, BAZ2B, NIT1, LMF1,
SLC35E3, SLC24A1, MED23, TRAPPC11, RPA1, NEK9, FN3KRP, MAGEA12, NCOA1, L3MBTL1, CIB1, ECI2, EFEMP1, LMO7, WDR19, CTSL, CREB5, PDGFRL, UPF3A, XYLT2, ADGRG2, PARP12, BHLHE41, POGLUT2, TIA1,
GSDMB, ZHX3, NEIL1, BTN3A2, IFI35, MMP2, NPR2, MAGI2, TENM4, PRAME, ANGPTL2, LIMA1, ANKZF1, REV1, C1R, TMEM255A, CLCA2, ZNF180, SMUG1, HDAC1, MED12, LRRC17, TNS2, SLC2A6

Decreased expression (313):
MSRA, CRYAA, SERPINB10, HAO2, SLC6A13, NEUROD6, CASR, FGF22, TNFRSF10D, RNF208, NOCT, GPR50, GJD2, LGMN, TNFSF18, ADAM20, EHD4, CNTN2, CALB2, POU5F1B, GRM2, SLC22A8, AEN, SIGLEC5, SLC7A2,
PARM1, ISG20L2, RNASE3, APOL5, NPHS2, SLC22A6, ATP2B3, DNAJA4, ART4, URB2, BHMT, DNAH6, SLC5A2, PGLYRP1, RAB35, CPNE6, FOXE3, SCAMP5, EPX, GPRC5D, GRPEL1, GPR52, SYT2, GTF3C4, COA7,
PRG2, HOXA4, LMTK2, ZC3H7B, TRMT61A, MS4A3, KPNA2, DNASE1L3, GABBR2, PRKACA, UTP3, ZER1, ADGRA3, KCMF1, GLS2, PRAMEF10, KRT9, CDV3, CCT5, EYA3, SLC3A2, SCAMP2, ARPC5L, ANGPT4, SAA4,
PTP4A1, ANKRD34C, SMCP, ONECUT1, GLRA2, CLPTM1, KLC2, GBA3, UMOD, GET1, GRIN1, TOLLIP, BPI, RGS6, CD5L, TSPO2, KHK, MAST1, CSDC2, CA7, GNG3, PRDM14, SLC2A9, LRRC59, RNASET2,
TRIM25, FBXW11, SAMD4B, GJB4, SPRY4, CHRNG, NECAB2, TGM5, EMX1, GRIN2C, CSF3, SHBG, STT3A, ANXA3, CUBN, ADCYAP1, MAPK8, FTCD, SLC6A9, SNU13, CALY, NHLH1, PADI2, GAS8-AS1, CSTF3,
GLE1, OR2S2, PTH1R, NCS1, TSLIG3A, OR1D2, TMEM59L, POU5F1P3, DEFA4, CTNNA3, PCSK2, SOX2, PRAMEF11, PTRH2, SLC22A2, GFRA4, CNR2, KRTAP5-8, SLC12A3, NOP16, GPR176, HSPA5, BAK1, DGCR5, TNNT2,
CTSG, SFPQ, ZNF215, ASCL3, PRG3, KIF5A, EIF2S1, CYP4A11, ZNF550, NR1H2, ORM1, HSPA9, AJAP1, GADD45A, BYSL, TEX13B, RANGAP1, GLYAT, GRIN2A, OPRK1, EPHA4, AUNIP, AAMP, LARS1, CADM3-AS1,
PRPF38B, CYP4F2, SARDH, SLC8A2, KCNMB1, UBE2G2, PTCRA, STARD13, HPD, MPO, RCC1, MAS1, CHRM5, FRMD8, SNRNP40, SLC17A1, HOXA3, AVPR1B, CLC, VRK3, SLC13A3, SLC22A11, LLGL1, FOXH1, TFB2M,
CDC42EP2, P2RY2, AGPAT5, TNFRSF17, SLC17A9, MCC, MOGAT2, RSPH6A, SLC17A6, AIF1, ELL2, MAP3K10, PKMYT1, AKIRIN1, PRKCE, NTSR1, ERN1, DNAJB5, DDAH1, UBA5, COTL1, PPP2CA, PAX1, CALCR, ADRA1D,
EXOSC5, TOMM20, RNASE2, LHX3, MVK, TSPAN32, EDA2R, KCNS1, SYP, RHO, VENTX, AQP2, KCNQ1, EIF5A, SLC28A3, ADGRE3, IL18R1, GSK3A, BCAS2, KCNK3, YY1, ACKR2, ADAMTS13, UBE2S, DHFR,
C1QBP, KCNQ3, MOAP1, EAF2, SERPINB2, DNAJC7, TMED9, ODC1, CD177, PACC1, DNAAF8, UBE2M, FBXW2, PRMT1, DPYS, PTAFR, RBM14, ALOXE3, ZNF473, ISOC2, RASA3, PIGR, SIRPB1, NRG1, SLC22A14,
KHDRBS3, SLC10A2, ICOSLG, E2F1, CNNM1, PKD2L1, MAPKAP1, USPL1, KPNA4, CITED2, ERF, GGH, TUBB4B, CBX2, CDH3, PLEKHJ1, CA2, KLHL11, PRAMEF12, CBL, NFYA, ZNF507, LIMD1, HOXA5, HP1BP3,
IGSF1, TGM4, GAP43, WHR1, PSAT1, MRTFA, YRDC, CACTIN, CCRL2, PAH, BTN2A3P, EIF3J, FICD

Gene list: BRD-K07160586
